Organism: Homo sapiens
Source: Harmonizome dataset Tahoe Therapeutics Tahoe 100M Perturbation Atlas
Set type: drug perturbation
Association: gene-drug perturbation associations by differential expression of gene following drug perturbation
Measurement: gene expression by RNA-seq

Increased expression (100):
- NDRG1 (N-myc downstream regulated 1)
- GAPDH (glyceraldehyde-3-phosphate dehydrogenase)
- PGK1 (phosphoglycerate kinase 1)
- TPT1 (tumor protein, translationally-controlled 1)
- FNDC3B (fibronectin type III domain containing 3B)
- KANSL1 (KAT8 regulatory NSL complex subunit 1)
- HMGA2 (high mobility group AT-hook 2)
- FMN1 (formin 1)
- SERPINE1 (serpin family E member 1)
- IMMP2L (inner mitochondrial membrane peptidase subunit 2)
- P4HA1 (prolyl 4-hydroxylase subunit alpha 1)
- P4HB (prolyl 4-hydroxylase subunit beta)
- TMSB10 (thymosin beta 10)
- RAB7A (RAB7A, member RAS oncogene family)
- FAM13A (family with sequence similarity 13 member A)
- STC1 (stanniocalcin 1)
- MYOF (myoferlin)
- PTPN14 (protein tyrosine phosphatase non-receptor type 14)
- RICTOR (RPTOR independent companion of MTOR complex 2)
- FAM162A (family with sequence similarity 162 member A)
- UBR5 (ubiquitin protein ligase E3 component n-recognin 5)
- LOC112694756 (uncharaterized LOC112694756)
- PRELID2 (PRELI domain containing 2)
- SEC31A (SEC31 homolog A, COPII component)
- WDR45B (WD repeat domain 45B)
- TTC3 (tetratricopeptide repeat domain 3)
- GPRC5A (G protein-coupled receptor class C group 5 member A)
- ITGA2 (integrin subunit alpha 2)
- MYH9 (myosin heavy chain 9)
- TPD52 (tumor protein D52)
- ATXN1 (ataxin 1)
- YWHAZ (tyrosine 3-monooxygenase/tryptophan 5-monooxygenase activation protein zeta)
- B4GALT5 (beta-1,4-galactosyltransferase 5)
- TRIO (trio Rho guanine nucleotide exchange factor)
- KIAA1217 (KIAA1217)
- HOOK2 (hook microtubule tethering protein 2)
- FLNB (filamin B)
- TBC1D22A (TBC1 domain family member 22A)
- COG5 (component of oligomeric golgi complex 5)
- TXNRD1 (thioredoxin reductase 1)
- MT2A (metallothionein 2A)
- PNISR (PNN interacting serine and arginine rich protein)
- VCL (vinculin)
- ANXA2 (annexin A2)
- CCNI (cyclin I)
- SRRM2 (serine/arginine repetitive matrix 2)
- KYNU (kynureninase)
- PRKCA (protein kinase C alpha)
- AKAP9 (A-kinase anchoring protein 9)
- CALU (calumenin)
- ACTG1 (actin gamma 1)
- NAV2 (neuron navigator 2)
- TMEM165 (transmembrane protein 165)
- MON2 (MON2 regulator of endosome-to-Golgi trafficking)
- OGA (O-GlcNAcase)
- ZMYND8 (zinc finger MYND-type containing 8)
- ELL2 (elongation factor for RNA polymerase II 2)
- KMT2E (lysine methyltransferase 2E (inactive))
- TMF1 (TATA element modulatory factor 1)
- SOS1 (SOS Ras/Rac guanine nucleotide exchange factor 1)
- RORA (RAR related orphan receptor A)
- KDM4B (lysine demethylase 4B)
- SETD5 (SET domain containing 5)
- BRWD3 (bromodomain and WD repeat domain containing 3)
- PPP2R2A (protein phosphatase 2 regulatory subunit Balpha)
- BACE2 (beta-secretase 2)
- PHLDB2 (pleckstrin homology like domain family B member 2)
- SPTBN1 (spectrin beta, non-erythrocytic 1)
- LUC7L2 (LUC7 like 2, pre-mRNA splicing factor)
- RPL28 (ribosomal protein L28)
- RNF19A (ring finger protein 19A, RBR E3 ubiquitin protein ligase)
- ARID4B (AT-rich interaction domain 4B)
- YEATS2 (YEATS domain containing 2)
- BBX (BBX high mobility group box domain containing)
- KDM5B (lysine demethylase 5B)
- ATP1B1 (ATPase Na+/K+ transporting subunit beta 1)
- TPR (translocated promoter region, nuclear basket protein)
- SEPTIN9 (septin 9)
- GPHN (gephyrin)
- VEGFA (vascular endothelial growth factor A)
- EZR (ezrin)
- DARS1 (aspartyl-tRNA synthetase 1)
- RBM33 (RNA binding motif protein 33)
- GNPDA1 (glucosamine-6-phosphate deaminase 1)
- RPS8 (ribosomal protein S8)
- RAD51B (RAD51 paralog B)
- IGF1R (insulin like growth factor 1 receptor)
- CADM1 (cell adhesion molecule 1)
- TBC1D8 (TBC1 domain family member 8)
- B2M (beta-2-microglobulin)
- ASH1L (ASH1 like histone lysine methyltransferase)
- CNOT2 (CCR4-NOT transcription complex subunit 2)
- IGFBP3 (insulin like growth factor binding protein 3)
- SMAD3 (SMAD family member 3)
- BIRC6 (baculoviral IAP repeat containing 6)
- ENO1 (enolase 1)
- UBR4 (ubiquitin protein ligase E3 component n-recognin 4)
- FOXO3 (forkhead box O3)
- NCOR2 (nuclear receptor corepressor 2)
- FTH1 (ferritin heavy chain 1)

Decreased expression (100):
PDE4D, ROBO2, MCTP1, SAMD4A, NKD1, ATP2C2, CEMIP, PPP6R3, PDE10A, CXCL8, NAMPT, USP33, GLS2, CYRIB, AGO3, DDIT4, PEAK1, ASCC3, VIM, ZNF292, TUSC3, COPB1, KIF5B, NUP98, ZEB1,
HSP90AB1, CUL4A, AK1, GNAQ, NCOR1, SPATS2, EEF2, WAPL, ILRUN, IGF2BP3, SCFD1, GOLGB1, BRWD1, CDK19, ANKHD1, VGF, SRSF11, ZNF207, BRAF, STAU2, RPL8, PALM2AKAP2, COL6A3, BNIP3L, STAU1,
PNRC1, ZFAND3, SLC24A3, PITPNC1, SEMA3C, RTN4, ABL2, XPR1, PPP1R2, SRPK2, CARD16, MAGI3, ADGRB3, TAF1D, PIK3CA, HNRNPC, RPS4X, LSM14A, MAST4, BRIP1, MAML2, ACSL3, SRP72, CEMIP2, CNKSR3,
ADAMTS6, TAS2R14, KLF6, MMP1, CD44, UBE2H, MBNL1, STAT3, ZNF638, SEPTIN7, EFNA5, ABI3BP, ARHGAP32, ZBTB20, SLC7A2, PLAUR, BAIAP2L1, RBM47, DIAPH2, MCL1, PLOD2, HSPA9, SF3B2, EIF4G2, PTK2

Gene list: Cabozantinib (S-malate)_NCI-H2122
Cabozantinib (S-malate) perturbation in NCI-H2122 cell line (Tahoe Therapeutics)
